Organism: Homo sapiens
Source: ChEA3 benchmark signatures
Content: genes that go down after a single transcription factor is knocked out, knocked down or overexpressed (GEO study)

Genes (20):
- ANKRD30BL (ankyrin repeat domain 30B like)
- CBR1 (carbonyl reductase 1)
- COL6A1 (collagen type VI alpha 1 chain)
- DKK4 (dickkopf Wnt signaling pathway inhibitor 4)
- FLNA (filamin A)
- FSCN1 (fascin actin-bundling protein 1)
- H2AC18 (H2A clustered histone 18)
- MT-CO3 (mitochondrially encoded cytochrome c oxidase III)
- MT-CYB (mitochondrially encoded cytochrome b)
- MT-ND4 (mitochondrially encoded NADH dehydrogenase 4)
- MTRNR2L1 (MT-RNR2 like 1 (pseudogene))
- MTRNR2L10 (MT-RNR2 like 10 (pseudogene))
- MTRNR2L11 (MT-RNR2 like 11 (pseudogene))
- MTRNR2L12 (MT-RNR2 like 12 (pseudogene))
- MTRNR2L8 (MT-RNR2 like 8 (pseudogene))
- NRSN1 (neurensin 1)
- PFN1 (profilin 1)
- RGPD5 (RANBP2 like and GRIP domain containing 5)
- TUBA1B (tubulin alpha 1b)
- ZFHX3 (zinc finger homeobox 3)

Experiment: ZEB2 SHRNA H1 HUMAN GSE69618 DAY2 RNASEQ DOWN
